Organism: Rattus norvegicus
Source: Enrichr library DrugMatrix
Set type: genes differentially expressed in rat or human cells and tissues after a compound
Resource: https://ntp.niehs.nih.gov/drugmatrix/

Up-regulated or higher (327):
Cspg4, Gstp1, Acta2, Hmga2, Psme1, Puf60, Fth1, Pip5k1c, Ccl2, Tnnt2, Grik5, Gsta2, Schip1, Tln1, Tgm2, Arap1, Higd2a, Ankrd9, Anxa5, Asxl1, Ap2m1, Brd2, Stau1, Pklr, Arf5,
Papss1, Adra1b, Khk, Gzma, Numb, Abcb6, Ciapin1, Gnb1, Samm50, Pcmtd2, Psmb3, Psmc4, Ndufb8, Col4a1, Nptxr, Mylk3, Ddx1, Calm3, Pkig, Niban2, Mgll, Ibsp, Alpk3, Fam111a, Psmb7,
Scn7a, Cyp1b1, Adra2b, Cxcl1, Btg2, Tnfrsf12a, Tst, Eif4a1, Ctdsp1, Hpn, Hspb6, Rrad, Anxa2, Fkbp1a, Clpp, Klc4, Pcna, Itga7, Ephx2, C1qc, Kcnk3, Sorbs2, Slc6a8, S100a4, Dlc1,
Lrp1, Myh9, Dus1l, Smad5, Sars1, Csde1, Map3k12, Itgb1bp2, Cd36, Phldb1, Alox15, Glod5, Pdlim3, Slc25a20, Gpx3, Tpm4, Tagln, Hhatl, Amacr, Hadh, LOC120101643, Naxe, Jun, Phlda3, Dusp2,
Slc25a3, Ifit3, Rest, Prdx2, Anxa1, Tle5, Pmvk, Usp2, Uso1, S100a1, Phlda1, Ppp1cb, Abtb2, Srd5a3, Mag, Rps11, Idh3g, RGD1561181, Tcea3, Rasl10b, Ucp2, Tns1, Ccn2, Pnp, Ppp1cc,
Bri3, Pabir1, Psmd13, Slc4a3, Pla2g5, Ghdc, Prpsap2, Atp5mc2, Gldc, Mapk1, Ndufa10l1, Tnni3, Slk, Casq1, Zfp36, Nedd4, Sycn, Tnf, Mrps25, Hcrtr2, Acadvl, Map2k5, Prdx1, Rhoc, Ndufs7,
Ivd, Kcna2, Vipr1, Adora3, Kansl2, G0s2, Faap24, ARD1, Nfkb1, Inhbe, Bsg, P2rx2, Gpc1, Ube2b, Pkp2, Sae1, Araf, Npr1, Cdc23, Gng8, Id3, Ptgis, Acvrl1, Akr1b1, Spry1,
Hspa8, Ada, Gda, Xirp1, C13h1orf115, Tgfb3, Srsf5, Tpt1, Rps15, Hipk1, Atf3, Serp1, Sertad1, Usp5, Popdc1, Tmem223, Tpm2, Rpl10, Slc16a1, Pmp22, Orm1, S100b, Mybpc3, Etf1, Lamtor1,
Id1, Kmt2b, Mgat3, Alas1, Usp3, Gja1, Baat, Popdc2, Sdhb, Csrp3, Stmp1, Slpi, Slc35f5, Ccr5, Sft2d1, Abra, Vim, Akr1a1, Obscn, Ldha, Serpini2, Psmc5, Sms, Psmd11, Hcfc1r1,
Tpsb2, Tmem141, Fos, Nipsnap1, Apobec1, Pld2, Decr1, Acadm, Rraga, Rapsn, Plat, Alas2, Dapk1, Vps51, Msrb1, Scmh1, Arhgap8, Banf1, Acta1, Cebpd, Daam1, Klf4, Rps3a, P4ha2, Sptbn1,
Foxa3, Trak2, Psmd3, Adam15, Tmem134, Pcsk7, Adgre5, Npm1, Sert1, Gatad2b, Glmp, Flna, Taldo1, Selenop, Rai14, Anapc2, Ppm1f, Ypel3, Hacd1, Chst10, Vps29, Mbd3, Pnpla2, Sec31a, Abca8a,
Mfap5, Tmem14c, Asic3, Esam, Eif2s1, Coq7, Clic5, Trir, Txnip, Stat2, Cryab, Nlgn2, Sh2b1, Fgl2, Fhl2, Rpl39, Htra1, Mrps5, Isyna1, Nedd8, Tmem212, Atp5pb, C1qb, Psmb10, Psma1,
Plec, Ppp2ca, Serping1, Polr2c, Isca2, Dkk3, Fhl1, Cd63, Rpl12, Rrp7a, Csrp1, Ldhb, Prodh1, Gadd45a, Stat3, Dennd5a, Prph, Pitpnm1, Cavin3, Capg, Adamts1, Bnip1, Capn15, Pdk1, Tuba1b,
Chkb, Pcolce

Down-regulated or lower (273):
Pdk2, Pmpca, Dnaja2, Bag3, Actn2, Cox6a2, Mrfap1, Vdac3, Trappc13, Dusp3, Kgd4, Atp1b1, Mrps30, Zc3h15-ps3, Stmn1, Bzw2, St3gal5, Timm23, LOC685548, Ddx6, Ldhal1, Serbp1, Mtmr2, Arl2bp, Pgap6,
Tmem11, Clpx, Amfr, Cav1, Ndufb10, Arf4, Acadl, Col4a5, Rpsa, Acads, LOC690109, Ccni, Snrnp27, Pacc1, Cisd1, Igfbp5, Tsc22d4, Tmem65, Snrpel1, Psmc2, Atp5f1c, Timm21, Larp4b, Kcnj8, Cdc50a,
Sparcl1, Cox8b, Nisch, Chpt1, Hsbp1, LOC120102456, Ppargc1a, Psenen, Atp5f1a, Hdip1, Acat1, Txlnb, Wdr13, Pcbp1, Cycs, Mmp14, Lamtor3, Acaa2, Sdcbp, Mrpl53, Dync1i2, Vegfa, Ckm, Rnf130, Ehd4,
Dynlt3, Arl8b, Sod2, Vdac2, Myadm, Mtx2, Eef1g, Micos10, Wsb2, Pgk1, Echs1, Cul3, Dhrs7c, Egln1, Ldb3, Babam2, Fundc1, Hibadh, Ugp2, Raly, Cxxc5, Htra3, Sypl1, Tfrc, Ndufa5,
Auh, Selenow, Churc1, Txn1, Sulf2, Tspan3, Ubl3, Actr10, Ube2j2, Mfn2, Mlip, Msl3, Nrep, Adsl, Swi5, Uqcrc2, Rere, Ciao2b, Atp5mc1, Sub1, Hopx, Plcg1, Kiaa1191, Ptcd3, LOC100125365,
Ptpn11, Rps6, Rbm8a, Nme2, Tmed2, Cops9, Wdr1, Ndufv2, Doc2g, Txndc12, Tpm1, Sh3bgr, Rnase4, Psma6, Ccdc141, Hmgn1, Fam162a, Nexn, Eef1b2, Mxd4, Sorbs1, Chchd3, Btbd1, Cd74, Bag1,
Afg3l2, Rcan2, Lrrc4b, Snw1, Cfap20, Selenof, Ywhah, Cox5a, Trak1, Adprhl1, Uba2, Mgp, Mcee, Zfp330, Dcn, Copb2, Cpt1b, Mrps7, Atp5mf, Rpl32, Inpp5a, Rbm39, Cidea, Pgp, Glul,
Mrps15, Coq3, Atp5po, S100a16, Qki, Esd, Mpc1, Ndufb7, Phb2, Ankrd10, Klf9, Chordc1, Park7, Mrps28, Dhrs11, Tcf4, Pts, Tceal8, Pxdn, Uqcrh, Man1c1, Son, Rbbp7, Sod1, Ltap1,
Mrpl30, Acyp1, Gtf2h5, Dab2ip, Rps8, C1qbp, Stard7, Sdhd, Myl3, Kmt5a, Gspt1, Rbpms2, Rps19, Mrps23, Cs, Smpd1, Mdh2, Etfb, Mrpl41, Trim35, Apln, Nit2, Nnt, Timm10, Gbe1,
Bpnt1, Zfand6, Arl6ip5, Dyrk2, Hnrnpk, Plpbp, Selenoh, Pdp1, Col6a3, Aldh6a1, Bcap31, Acot13, Ndufb5, Tmod1, Secisbp2l, Dnpep, Tmed9, Ppp1r3c, Apoe, Alkbh3, Dlat, Timm8a1, Nap1l4, Lage3, Hrc,
Pde4dip, Ndufa3, Ndufb11, Slc4a1ap, Dsp, Cox7b, Suclg1, Tspan12, Cdv3l1, Tsc22d1, Ppfibp1, Mrps35, Akt1, Hspb8, Irf2bpl, Ccnd2, Ndufs6, Hspe1, Dusp7, Fbxw5, Napa, Cavin1, Ndufs2

Gene list: Nimodipine-1100 mg/kg in Corn Oil-Rat-Heart-1d
